Organism: Homo sapiens
Source: Enrichr library LINCS L1000 Chem Pert
Set type: genes differentially expressed after treatment with a drug or compound
Resource: https://clue.io/

Up-regulated or higher (62):
- ABR (ABR activator of RhoGEF and GTPase)
- ALG8 (ALG8 alpha-1,3-glucosyltransferase)
- AOX1 (aldehyde oxidase 1)
- ARHGEF4 (Rho guanine nucleotide exchange factor 4)
- ARSD (arylsulfatase D)
- ASPN (asporin)
- ATN1 (atrophin 1)
- BCL2L10 (BCL2 like 10)
- BRD3OS (BRD3 opposite strand)
- CAST (calpastatin)
- CCKBR (cholecystokinin B receptor)
- CCND2 (cyclin D2)
- CD84 (CD84 molecule)
- CDH6 (cadherin 6)
- CHD7 (chromodomain helicase DNA binding protein 7)
- CMAS (cytidine monophosphate N-acetylneuraminic acid synthetase)
- DDR1 (discoidin domain receptor tyrosine kinase 1)
- DLGAP2 (DLG associated protein 2)
- DNAAF2 (dynein axonemal assembly factor 2)
- DUSP7 (dual specificity phosphatase 7)
- DYNLT3 (dynein light chain Tctex-type 3)
- EPHX2 (epoxide hydrolase 2)
- EPS8 (EGFR pathway substrate 8, signaling adaptor)
- FBXO24 (F-box protein 24)
- FOXM1 (forkhead box M1)
- FSD1 (fibronectin type III and SPRY domain containing 1)
- FSTL3 (follistatin like 3)
- GATA3 (GATA binding protein 3)
- GGT1 (gamma-glutamyltransferase 1)
- GYS1 (glycogen synthase 1)
- IL6ST (interleukin 6 cytokine family signal transducer)
- IPO9 (importin 9)
- ITGB1BP1 (integrin subunit beta 1 binding protein 1)
- KNG1 (kininogen 1)
- LMX1B (LIM homeobox transcription factor 1 beta)
- MAU2 (MAU2 sister chromatid cohesion factor)
- MOG (myelin oligodendrocyte glycoprotein)
- MSX1 (msh homeobox 1)
- NPBWR2 (neuropeptides B and W receptor 2)
- NR3C1 (nuclear receptor subfamily 3 group C member 1)
- NRIP3 (nuclear receptor interacting protein 3)
- ODR4 (odr-4 GPCR localization factor homolog)
- P2RY13 (purinergic receptor P2Y13)
- PAFAH1B3 (platelet activating factor acetylhydrolase 1b catalytic subunit 3)
- PAGR1 (PAXIP1 associated glutamate rich protein 1)
- PMP22 (peripheral myelin protein 22)
- PNLIPRP1 (pancreatic lipase related protein 1)
- PPP1CA (protein phosphatase 1 catalytic subunit alpha)
- PRR16 (proline rich 16)
- PSMA2 (proteasome 20S subunit alpha 2)
- RBKS (ribokinase)
- RETSAT (retinol saturase)
- RNF167 (ring finger protein 167)
- RPAIN (RPA interacting protein)
- SIGLEC8 (sialic acid binding Ig like lectin 8)
- SNX11 (sorting nexin 11)
- SPATA6 (spermatogenesis associated 6)
- SPICE1 (spindle and centriole associated protein 1)
- TAPBPL (TAP binding protein like)
- TCTA (T cell leukemia translocation altered)
- ZNF10 (zinc finger protein 10)
- ZNF33B (zinc finger protein 33B)

Down-regulated or lower (79):
- ACTG1 (actin gamma 1)
- ADD3 (adducin 3)
- ADRB3 (adrenoceptor beta 3)
- AOX1 (aldehyde oxidase 1)
- APBB1 (amyloid beta precursor protein binding family B member 1)
- APC2 (APC regulator of Wnt signaling pathway 2)
- ARHGAP35 (Rho GTPase activating protein 35)
- ASF1A (anti-silencing function 1A histone chaperone)
- ASRGL1 (asparaginase and isoaspartyl peptidase 1)
- ATF4 (activating transcription factor 4)
- BEND5 (BEN domain containing 5)
- BEX4 (brain expressed X-linked 4)
- BIRC5 (baculoviral IAP repeat containing 5)
- C2CD5 (C2 calcium dependent domain containing 5)
- CACNB2 (calcium voltage-gated channel auxiliary subunit beta 2)
- CACNG4 (calcium voltage-gated channel auxiliary subunit gamma 4)
- CACNG5 (calcium voltage-gated channel auxiliary subunit gamma 5)
- CAPRIN2 (caprin family member 2)
- CASKIN2 (CASK interacting protein 2)
- CBFA2T2 (CBFA2/RUNX1 partner transcriptional co-repressor 2)
- CCDC33 (coiled-coil domain containing 33)
- CCDC40 (coiled-coil domain 40 molecular ruler complex subunit)
- CCDC92 (coiled-coil domain containing 92)
- CCHCR1 (coiled-coil alpha-helical rod protein 1)
- CD55 (CD55 molecule (Cromer blood group))
- CHD3 (chromodomain helicase DNA binding protein 3)
- CNOT8 (CCR4-NOT transcription complex subunit 8)
- COL11A2 (collagen type XI alpha 2 chain)
- COPE (coat protein complex I subunit epsilon)
- COPZ2 (coat protein complex I subunit zeta 2)
- CREB1 (cAMP responsive element binding protein 1)
- CRY2 (cryptochrome circadian regulator 2)
- CTNNA1 (catenin alpha 1)
- DCPS (decapping enzyme, scavenger)
- DHRS2 (dehydrogenase/reductase 2)
- DICER1 (dicer 1, ribonuclease III)
- DIMT1 (DIM1 rRNA methyltransferase and ribosome maturation factor)
- DKC1 (dyskerin pseudouridine synthase 1)
- DSCR4 (Down syndrome critical region 4)
- DSP (desmoplakin)
- DUSP22 (dual specificity phosphatase 22)
- ELK4 (ETS transcription factor ELK4)
- ERV3-2 (endogenous retrovirus group 3 member 2)
- ERVMER34-1 (endogenous retrovirus group MER34 member 1, envelope)
- GAPDH (glyceraldehyde-3-phosphate dehydrogenase)
- GPC1 (glypican 1)
- HBS1L (HBS1 like translational GTPase)
- HEBP1 (heme binding protein 1)
- HLCS (holocarboxylase synthetase)
- HLF (HLF transcription factor, PAR bZIP family member)
- HLTF (helicase like transcription factor)
- HMOX1 (heme oxygenase 1)
- IGFBP1 (insulin like growth factor binding protein 1)
- IGFBP2 (insulin like growth factor binding protein 2)
- IGL (immunoglobulin lambda locus)
- ITGA2 (integrin subunit alpha 2)
- KNL1 (kinetochore scaffold 1)
- LSM14A (LSM14A mRNA processing body assembly factor)
- NALF2 (NALCN channel auxiliary factor 2)
- NRG1 (neuregulin 1)
- PAPOLB (poly(A) polymerase beta)
- PODXL (podocalyxin like)
- PUM2 (pumilio RNA binding family member 2)
- PVRIG (PVR related immunoglobulin domain containing)
- RAD9A (RAD9 checkpoint clamp component A)
- REX1BD (required for excision 1-B domain containing)
- SBSPON (somatomedin B and thrombospondin type 1 domain containing)
- SGCB (sarcoglycan beta)
- TES (testin LIM domain protein)
- ZNF862 (zinc finger protein 862)
- ZNHIT2 (zinc finger HIT-type containing 2)
- ZSCAN12 (zinc finger and SCAN domain containing 12)
- ZSCAN2 (zinc finger and SCAN domain containing 2)
- ZSCAN5A (zinc finger and SCAN domain containing 5A)
- ZSWIM1 (zinc finger SWIM-type containing 1)
- ZWILCH (zwilch kinetochore protein)
- ZWINT (ZW10 interacting kinetochore protein)
- ZXDB (zinc finger X-linked duplicated B)
- ZXDC (ZXD family zinc finger C)

Set: CPC001 HA1E 24H-lfm-a12-10.0
